Lung Fibroblasts Exposed Tgf-Β GSE97829 1
Homo sapiens, Enrichr library RNAseq Automatic GEO Signatures Human

Study: GSE97829
Set type: genes differentially expressed between conditions of a GEO RNA-seq study

Up-regulated or higher (250):
ABC7-42404400C24.1, ACOX3, ACTA2, ACTC1, ACTG2, ADAM12, ADAM19, ADO, ALDH1B1, ALDH1L2, AMIGO2, AMZ1, ANKH, ANKLE2, ANOS1, AOPEP, APCDD1L, ARL4A, ASNS, ATP10A, ATRNL1, AVEN, BCAT1, BHLHE40, BLTP3A,
C2CD3, C8orf88, CACHD1, CALD1, CAP1, CAVIN4, CDH2, CDH6, CDKN2B, CEBPG, CELSR1, CEMIP2, CENPN, CGB7, CH507-42P11.8, CLTCL1, CMKLR2, CNN1, COL11A1, COL4A1, COL4A2, COL5A1, COL8A1, COL8A2, CORO2A,
CPA4, CREB3L2, CSRNP1, CSRP2, CTH, CTIF, CTPS1, CXXC5, DACT1, DCBLD1, DCLK2, DIXDC1, DNAJB9, DOCK10, DSP, DYRK2, DYSF, EDN1, EGR2, ELN, EPRS1, ERRFI1, ETV6, EXTL1, FBLN5,
FBXL22, FERMT2, FLNB, FN1, FOXS1, FSTL3, FTSJ1, FZD8, GADD45B, GALNT10, GARS1, GLI1, GLS, GREP1, GXYLT2, HBEGF, HERPUD1, HHAT, HSD17B6, HSPA12A, HTR1D, IFRD1, IGF1, IGFBP3, IL11,
IL21R, INHBA, INHBE, ITGA1, ITGA11, ITGA9, ITGB1BP2, ITGB3, JADE1, JPH2, KANK1, KANK4, KCNH1, KCNN4, KIF26B, KLF10, KLF7, KRT18, KRT80, LANCL2, LDB3, LDLRAD4, LEFTY2, LIMA1, LIMK2,
LIMS1, LMCD1, LOX, LRATD2, LTBP2, MAP3K7CL, MEOX1, MEST, MFAP2, MICAL2, MNX1, MORF4L2, MRAS, MSRB3, MTHFD2, MYH11, MYL4, MYL7, NALCN, NGF, NHERF1, NIPAL4, NNMT, NOX4, NPTN,
NPY4R, NRBF2, NREP, NRXN3, NT5DC3, NTM, NUAK1, OSBPL6, OSTC, PALLD, PCK2, PCSK7, PDLIM5, PGRMC2, PIK3AP1, PLCB4, PLOD2, PLXDC2, PMEPA1, POLR1G, PPME1, PPP1R3C, PRR5L, PRUNE2, PSAT1,
PSPH, PTGES3L-AARSD1, PXDN, RASGRP3, RELL1, RFLNB, RGS4, RGS9, RSU1, RUSC2, SCD, SEL1L3, SEMA7A, SERAC1, SERP1, SERPINE1, SERPINE2, SGCD, SGK1, SH3PXD2A, SHROOM4, SLC1A4, SLC25A13, SLC38A1, SLC38A5,
SLC39A14, SLC41A2, SLC7A1, SLC7A5, SLFNL1, SMAD7, SMCO4, SNCAIP, SNX30, SPARC, SPDL1, SPHK1, SPOCK1, SPSB1, SSR3, STK38, STK38L, SUCNR1, SYNE1, SYNM, SYTL5, TAGLN, TCF4, TENT5A, TET3,
TEX2, TGFB3, TGFBI, THBS2, TM6SF1, TNFAIP6, TNNT2, TNS1, TPM1, TRAF5, TSLIG3A, TSPAN2, TUBE1, TUFT1, UCK2, VASP, VDR, VLDLR, WFDC1, WNT11, WNT5A, XBP1, XPOT, XYLT1, ZNF365

Down-regulated or lower (250):
AASS, ABCC1, AC009133.23, ACBD6, ACSL5, ADAMTS1, ADAMTS15, ADAMTS5, ADAMTS9, ADCY3, ADGRL2, ADGRL3, ADH1B, ADM, AK5, AKR1C1, AMPD3, ANKRD33B, ANKRD35, APCDD1, APOBEC3C, ARHGAP28, ARHGAP6, ARHGEF6, BDKRB1,
BDKRB2, BMP4, C1orf115, C1orf21, C1QTNF1, C1RL, CA12, CASP1, CAT, CCDC68, CCDC74A, CCL2, CCN3, CDC42EP4, CDHR3, CDKN1C, CEBPD, CELF2, CEMIP, CHRM2, CIBAR1, CLDN11, CLEC3B, COL4A5, COL4A6,
COLEC12, CPXM1, CTSC, CTSK, CYB5A, CYGB, DENND2A, DENND3, DGLUCY, DNAH5, DNALI1, DPP4, DTNA, DTX4, DUSP10, EBPL, EEPD1, EFNA5, ELOVL2, EML1, EPAS1, F2R, F2RL2, FAM86EP, FAXDC2,
FHL1, FMO2, FMO3, FOXC1, FOXF2, FRAT1, FZD1, GALM, GAS1, GDF5, GLRX, GRIA1, GRIA4, GRK5, GSTM4, GTF2IP1, GYG1, HACD4, HGF, HIPK2, HRH1, HS6ST1, IFIT3, IFITM1, IGFBP4,
IGFBP5, IL31RA, IL6R, IMPA2, INSC, ITGB8, JADE2, JAG1, JUN, KALRN, KCNF1, KCNJ2, KIAA1217, KIT, KITLG, KLHL13, LAYN, LDB2, LHFPL2, LIMD1, LPAR1, LPAR3, LRRC20, LRRN4CL, MAN1C1,
MANSC1, MCC, MMD, MSX2, MTUS1, NBPF3, NCKAP5, NEDD4L, NEURL1B, NFIA, NID2, NPM2, NPTX1, NQO1, NRP1, NSG1, OAS3, OSR1, P2RX7, PALMD, PCDH18, PDE1A, PDE5A, PDGFD, PDGFRA,
PDZRN3, PHLDA1, PIEZO2, PIK3R3, PLAT, PLAU, PLEKHA6, PLEKHG4, PLK2, PLPP3, PLPPR4, PLSCR1, PLXNC1, PMP22, PPARG, PRDM8, PRIM2, PRKAR2B, PTGER2, PTGES, PTGR1, PTX3, RAB3D, RAB7B, RAC2,
RAI2, RASGEF1B, RASL11A, RDH10, RGCC, RGS20, RIN1, RIPOR3, RNF157, S1PR1, SACK1B, SECTM1, SELENBP1, SEMA3A, SEMA4D, SEPTIN9, SGSH, SHANK2, SHC3, SIK2, SIX1, SLC12A7, SLC25A29, SLC2A12, SLC40A1,
SLC43A2, SLC4A4, SLC7A14, SLC9A9, SMAD3, SMAD6, SMARCC2, SOCS1, SOCS2, SOCS3, SORL1, SPRY1, SQOR, STAMBPL1, STAT6, STK32B, STOM, STOX2, SVEP1, TBXAS1, TCF21, TEK, TGFBR3, THSD4, TJP2,
TM4SF1, TMCO4, TMEM158, TMEM26, TMEM35A, TMEM51, TMEM97, TMTC1, TNFRSF11B, TNFRSF19, TNFRSF1B, TNFRSF21, TOX, TRANK1, TRPA1, TSLP, UBA7, USP18, VAT1L, VCAM1, VSIR, VSTM4, VWA5A, WLS, ZFP36L2
